PNO1
Homo sapiens, CM4AI KOLF21J CRISPRi Gene Perturbation Atlas, Harmonizome

Up-regulated genes (229):
ABCC3, ACE2, ACP1, ACSL5, ACTR3C, ADGRF1, AKAP14, ALAS2, ALB, AMH, AOC2, APOBEC4, APOM, ARL9, ASB16, ASNS, ATP5PO, BBS7, BEST1, BTNL2, C10orf105, C15orf62, C20orf204, C6orf118, C7orf78,
CACNG2, CAPN3, CARNS1, CASP14, CATIP, CCDC63, CCR6, CD19, CD1D, CD79B, CD86, CD8B, CDC25A, CDH10, CEND1, CFAP52, CFAP54, CFAP99, CLIC2, CLSTN2, CMKLR2, CNTNAP3C, CPLANE2, CRYBA1, CTXN2,
CXCL13, CYP2F1, DCAF6, DCDC2B, DHX58, DNAH10, DNAJC22, DPRX, DRAXIN, DRD5, DUOX2, ELAPOR1, ELOVL3, EOLA1, ERVV-2, FAM186B, FAM209B, FAM229A, FAM43B, FAT4, FCGBP, FGF9, FNDC3B, FOXP2, FRMPD2,
GATA1, GDF6, GPR179, GPR34, GPR35, GPR68, GPS1, GREB1L, GRM6, GTF2A1L, H2BC26, HES2, HSD11B1L, IGFBP7, IGSF6, IL18R1, IL1R1, INHBA, IQCN, IRF9, IRX5, ITGB4, JPH2, KCNC1, KCNH6,
KCNJ8, KCNV1, KCTD19, KIAA1328, KLRK1, KY, LACTB2, LAT, LBX2, LGALS7B, LGALS9, LILRB3, LOC124906010, LRRC75B, MAGEL2, MAL, MAMLD1, MATCAP2, MCHR1, MFSD6L, MPZL2, MS4A13, MSANTD1, MSMO1, MSS51,
MYBPHL, MYH15, MYO16, MZB1, NGEF, NRG4, NUDT17, OAS1, OLFM3, OLIG1, OPRK1, OR14A2, OR52A5, OSTN, PAGE4, PCDHB13, PCDHGA1, PDZD7, PGBD4, PIERCE2, PIK3C2G, PMP22, PPIE, PPP1R3C, PRRT1B,
PRSS3, PTGDR, PTGDS, PTGER4, PWWP3B, RAB27B, RAVER1, RELN, RHCE, RHOXF2, RNASE6, RPH3A, RPP38, RPS4X, RSPH14, RTBDN, RTP1, RUMY1, S100A14, S1PR1, SAG, SAMD10, SCRT1, SEMG1, SERPINE1,
SFXN3, SH3GLB2, SHC2, SLA2, SLC22A24, SLC23A1, SLC30A10, SLC35F4, SLC4A3, SLC5A9, SLC6A2, SLC9A2, SLCO2B1, SMPD3, SOX10, SPHK1, SPI1, SPX, ST6GALNAC1, STIM1, SULT2A1, SVEP1, TAL2, TCF24, TEKTIP1,
TESK1, TGM1, TGM3, TMEM150B, TMEM200C, TMOD2, TNNI3K, TRHR, TRIM17, TTC21A, TXN2, UBA2, UBE2QL1, UBQLNL, UBXN10, UROC1, VCX, VENTX, ZBTB47, ZEB1, ZNF214, ZNF221, ZNF25, ZNF28, ZNF436,
ZNF560, ZNF575, ZNF764, ZSCAN1
